# BACH2 KO MOUSE GSE42598 CREEDSID GENE 2778 DOWN

Organism: Mus musculus (genes given as human orthologs)
Source: ChEA3 benchmark signatures
Content: genes that go down after a single transcription factor is knocked out, knocked down or overexpressed (GEO study)

Genes (213):
ABCG2, ACTG2, ADAMTS6, ADH1A, AHR, AMIGO2, ANKRD55, ANLN, APBB2, ARHGAP11A, ARHGAP20, ARL5C, ATP2B4, ATP8B4, B3GNT5, B4GALT5, BACH2, BEX1, BEX2, BNC1, C1QL3, CAMK2B, CASTOR1, CCDC22, CCL5,
CCND2, CCR6, CCR8, CCRL2, CD160, CD200, CD24, CD55, CD7, CD80, CD83, CDH3, CDKN2D, CDON, CLYBL, COLQ, CORO2A, CRIP1, CRTAM, CTLA4, CTSE, CXCR3, CXCR5, CYBRD1, DAAM1,
DAPL1, DCLK2, DUSP4, EBI3, ECM1, EEA1, EMP3, ENO3, ENTPD1, EOMES, EPSTI1, ERCC6L, F13A1, FAM111A, FGL2, FOXO1, FOXP3, FRY, GATA1, GCH1, GEM, GFOD1, GIMAP7, GNB4, GOLIM4,
GPR137B, GPR15, GPR55, GRAMD2B, GSAP, GSTA4, GSTO1, GUCY1A1, GZMB, HIPK2, HIVEP1, HMGN3, HOPX, IFT80, IGFBP4, IGSF23, IGSF3, IKZF2, IKZF4, IL1R2, IL2RA, IL2RB, IRAK2, ITGAE, ITGB8,
JAML, KHDRBS3, KIF23, KLK8, KLRG1, KNL1, KRT23, LAMC1, LGALS1, LIF, LMNA, LRRC1, LRRC23, LRRC32, MAPRE2, MBLAC1, MBNL3, MCUB, MGARP, MID1, MIR16-2, MIR30E, MIR505, MPP7, MTMR10,
MXD1, MYO10, MYO1E, MYO1F, NEB, NEFH, NEK3, NFIL3, NIBAN1, NINJ2, NKG7, NOD1, NR1H3, NR1I4, NR4A1, NR4A3, NRN1, NRP1, NRP2, NT5E, P2RY14, PCSK1, PENK, PGM1, PIK3IP1,
PIP5K1B, PLA2G4F, PLP2, POU2F2, PRNP, PRR5L, PRRG1, PTGER2, PTPN4, PTPRVP, RAB33A, RAB3IP, RARA, RASGRP4, RASL11B, RELL1, REPS1, RGS1, RGS16, RLN3, RRAS2, RTN4RL1, RUNX3, S100A4, SELL,
SELP, SERPINE2, SESTD1, SH3RF1, SIDT1, SLC15A2, SLC16A3, SLC22A2, SLF1, SMC4, SNORD35B, SNTB1, SOSTDC1, SOX4, SPRR2B, SPSB1, ST6GALNAC1, ST8SIA6, TCF7L2, TDRP, TET1, TFF1, THY1, TIGIT, TMEM176B,
TNFRSF4, TNFRSF9, TPM4, TRAM2, TRIM59, TSC22D3, TUBB2A, TUBB2B, UAP1, UBE2L6, VWA5A, YPEL2, ZRANB3
